# CPC014 VCAP 6H-BRD-K50387473-10.0

Organism: Homo sapiens
Source: Enrichr library LINCS L1000 Chem Pert
Set type: genes differentially expressed after treatment with a drug or compound
Resource: https://clue.io/

Up-regulated or higher (77):
HLA-DMA FAM234B GNAI3 MIS18A ZWINT ARIH1 GOLGA1 SKP1 HTT CCND2 GCFC2 HTR5A TANC2 EGFR AURKA APPBP2 CHMP6 DNAH6 ARID1A IGFBP2 PDIA6 HLA-DRA C1QA DYSF IMPDH1
ZSCAN5A WSB1 TAF1A SORBS3 GHR ODR4 PNP IGFBP1 C1orf116 ITCH C1QB BFSP2 TALDO1 DPF2 SZRD1 OSM MSX1 ELP4 INKA2 APOE RASL12 SPAG7 DDX28 APMAP EI24
ELF5 BCL7C AHCYL2 DYRK2 EPS8L1 WASHC3 RAD50 GDF10 PNLIPRP2 RETREG2 FRS2 TAX1BP1 PTPN21 CLASP2 PAGR1 ZSWIM1 NFIB LEPR CEP104 BTD ATP2B2 CDC14B ADAM17 P4HA2 H2BC4
ENPP1 RASA1

Down-regulated or lower (69):
- BGN (biglycan)
- PDE4DIP (phosphodiesterase 4D interacting protein)
- ALDH6A1 (aldehyde dehydrogenase 6 family member A1)
- CCL5 (C-C motif chemokine ligand 5)
- FBXO11 (F-box protein 11)
- AKR1C1 (aldo-keto reductase family 1 member C1)
- CCNH (cyclin H)
- ALX3 (ALX homeobox 3)
- GPR65 (G protein-coupled receptor 65)
- CLSPN (claspin)
- GPR161 (G protein-coupled receptor 161)
- PROS1 (protein S)
- ZNF451 (zinc finger protein 451)
- CRYZ (crystallin zeta)
- PLEKHH3 (pleckstrin homology, MyTH4 and FERM domain containing H3)
- CD74 (CD74 molecule)
- KANSL1L (KAT8 regulatory NSL complex subunit 1 like)
- BABAM2 (BRISC and BRCA1 A complex member 2)
- SMNDC1 (survival motor neuron domain containing 1)
- CASP3 (caspase 3)
- ARAP2 (ArfGAP with RhoGAP domain, ankyrin repeat and PH domain 2)
- CHRNA4 (cholinergic receptor nicotinic alpha 4 subunit)
- BNC2 (basonuclin zinc finger protein 2)
- DPP6 (dipeptidyl peptidase like 6)
- ABHD4 (abhydrolase domain containing 4, N-acyl phospholipase B)
- IFI44L (interferon induced protein 44 like)
- COPB2 (coat protein complex I subunit beta 2)
- ACHE (acetylcholinesterase (Yt blood group))
- PCM1 (pericentriolar material 1)
- DIMT1 (DIM1 rRNA methyltransferase and ribosome maturation factor)
- GPER1 (G protein-coupled estrogen receptor 1)
- CLEC1B (C-type lectin domain family 1 member B)
- CHKB (choline kinase beta)
- B3GALT1 (beta-1,3-galactosyltransferase 1)
- TRAPPC6A (trafficking protein particle complex subunit 6A)
- CASP1 (caspase 1)
- MAP1LC3B (microtubule associated protein 1 light chain 3 beta)
- LONRF3 (LON peptidase N-terminal domain and ring finger 3)
- GRIN1 (glutamate ionotropic receptor NMDA type subunit 1)
- TSPAN4 (tetraspanin 4)
- BMP7 (bone morphogenetic protein 7)
- SHB (SH2 domain containing adaptor protein B)
- TBC1D16 (TBC1 domain family member 16)
- UBE3C (ubiquitin protein ligase E3C)
- VPS72 (vacuolar protein sorting 72 homolog)
- ARHGAP15 (Rho GTPase activating protein 15)
- AURKA (aurora kinase A)
- GATA3 (GATA binding protein 3)
- ARMH3 (armadillo like helical domain containing 3)
- EPS8L2 (EPS8 signaling adaptor L2)
- ACSL5 (acyl-CoA synthetase long chain family member 5)
- BPHL (biphenyl hydrolase like)
- ETHE1 (ETHE1 persulfide dioxygenase)
- ULK2 (unc-51 like autophagy activating kinase 2)
- VAMP3 (vesicle associated membrane protein 3)
- CALU (calumenin)
- CD6 (CD6 molecule)
- STK25 (serine/threonine kinase 25)
- HNRNPH2 (heterogeneous nuclear ribonucleoprotein H2)
- RBM6 (RNA binding motif protein 6)
- AKR7A3 (aldo-keto reductase family 7 member A3)
- CASKIN2 (CASK interacting protein 2)
- ALDOA (aldolase, fructose-bisphosphate A)
- KNL1 (kinetochore scaffold 1)
- FERMT2 (FERM domain containing kindlin 2)
- ATOX1 (antioxidant 1 copper chaperone)
- RFX5 (regulatory factor X5)
- HRH3 (histamine receptor H3)
- USP14 (ubiquitin specific peptidase 14)
